Set: Lonafarnib_SNU-423
Species: Homo sapiens
Database: Harmonizome dataset Tahoe Therapeutics Tahoe 100M Perturbation Atlas
Description: Lonafarnib perturbation in SNU-423 cell line (Tahoe Therapeutics)
Set type: drug perturbation
Association: gene-drug perturbation associations by differential expression of gene following drug perturbation
Measurement: gene expression by RNA-seq

Increased expression (100):
GAPDH, TRIO, FTH1, NDRG1, VEGFA, HDAC9, CD44, NAV2, KCNMA1, DCBLD2, HLA-B, BNIP3, TENT5A, GBE1, ZMIZ1, RND3, LOC112694756, FNIP1, EEF1A1, PRELID2, SERPINE1, LRRFIP1, PPARD, STC1, MAGI2,
SYNJ2, SQSTM1, HELZ, AGAP1, SPAG9, BACE2, RB1CC1, ELL2, PDE10A, HIVEP2, HLA-C, NEDD4L, COL6A3, ABL2, MXI1, TRAM2, LOXL2, ARFGEF3, SOX9, JMJD1C, RUNX1, SFTPA2, MYOF, ZNF292, ASPH,
SEPTIN9, RAB7A, ICAM1, DUSP10, SLC2A1, ANXA2, TGFBI, HLA-A, ARRDC3, FHIT, ITGA2, FMNL2, ADM, PFKFB4, PFKFB3, AKAP12, HSP90B1, ARL4C, NT5E, UBA6, FOXO3, AHNAK, COL5A1, VAC14, ITGA3,
WWOX, CTSB, SPTBN1, EIF4G2, HSPA8, OGA, RHOBTB3, WDFY1, NOTCH2, GOLGA4, CRYBG3, FHIP1A, EPAS1, ANKRD1, CDCP1, SMAD3, KLF6, HILPDA, BNIP3L, IRS2, PGM3, RPS2, ANKRD12, B2M, PHLDA1

Decreased expression (100):
- FRMD4A (FERM domain containing 4A)
- EXT1 (exostosin glycosyltransferase 1)
- GLIS3 (GLIS family zinc finger 3)
- SPARC (secreted protein acidic and cysteine rich)
- THBS1 (thrombospondin 1)
- DST (dystonin)
- BICC1 (BicC family RNA binding protein 1)
- VIM (vimentin)
- TPM4 (tropomyosin 4)
- PTPRK (protein tyrosine phosphatase receptor type K)
- PAPPA (pappalysin 1)
- VCL (vinculin)
- RAI14 (retinoic acid induced 14)
- POTEF (POTE ankyrin domain family member F)
- ZMYND8 (zinc finger MYND-type containing 8)
- SCD (stearoyl-CoA desaturase)
- PHLDB2 (pleckstrin homology like domain family B member 2)
- EDIL3 (EGF like and discoidin domains 3)
- TANC2 (tetratricopeptide repeat, ankyrin repeat and coiled-coil containing 2)
- TMSB10 (thymosin beta 10)
- CADM1 (cell adhesion molecule 1)
- NAMPT (nicotinamide phosphoribosyltransferase)
- PTMA (prothymosin alpha)
- RPS27A (ribosomal protein S27a)
- DIAPH2 (diaphanous related formin 2)
- TPM1 (tropomyosin 1)
- COL1A1 (collagen type I alpha 1 chain)
- TENM2 (teneurin transmembrane protein 2)
- LRRC7 (leucine rich repeat containing 7)
- ZFAND3 (zinc finger AN1-type containing 3)
- MAML2 (mastermind like transcriptional coactivator 2)
- CXCL8 (C-X-C motif chemokine ligand 8)
- ABCA1 (ATP binding cassette subfamily A member 1)
- TXNRD1 (thioredoxin reductase 1)
- P4HA2 (prolyl 4-hydroxylase subunit alpha 2)
- ARID1B (AT-rich interaction domain 1B)
- SUPT3H (SPT3 homolog, SAGA and STAGA complex component)
- FN1 (fibronectin 1)
- IL6 (interleukin 6)
- ATRX (ATRX chromatin remodeler)
- PALLD (palladin, cytoskeletal associated protein)
- PDE1C (phosphodiesterase 1C)
- SLC38A2 (solute carrier family 38 member 2)
- DCBLD1 (discoidin, CUB and LCCL domain containing 1)
- SRGN (serglycin)
- DLG1 (discs large MAGUK scaffold protein 1)
- COL1A2 (collagen type I alpha 2 chain)
- ACSL4 (acyl-CoA synthetase long chain family member 4)
- TOP2A (DNA topoisomerase II alpha)
- CLIC4 (CLIC family member 4)
- HSPA5 (heat shock protein family A (Hsp70) member 5)
- RPS3 (ribosomal protein S3)
- SEMA3A (semaphorin 3A)
- NHS (NHS actin remodeling regulator)
- HNRNPU (heterogeneous nuclear ribonucleoprotein U)
- QKI (QKI, KH domain containing RNA binding)
- CASK (calcium/calmodulin dependent serine protein kinase)
- RIGI (RNA sensor RIG-I)
- ARFGAP3 (ARF GTPase activating protein 3)
- CALD1 (caldesmon 1)
- AKT3 (AKT serine/threonine kinase 3)
- CSDE1 (cold shock domain containing E1)
- TMEM123 (transmembrane protein 123)
- NCKAP5 (NCK associated protein 5)
- SOD2 (superoxide dismutase 2)
- UBE2E2 (ubiquitin conjugating enzyme E2 E2)
- ZCCHC7 (zinc finger CCHC-type containing 7)
- ACTG1 (actin gamma 1)
- CLMP (CXADR like cell adhesion molecule)
- TNIP1 (TNFAIP3 interacting protein 1)
- SOX5 (SRY-box transcription factor 5)
- THOC2 (THO complex subunit 2)
- DSTN (destrin, actin depolymerizing factor)
- RASAL2 (RAS protein activator like 2)
- CNTN6 (contactin 6)
- NCOA7 (nuclear receptor coactivator 7)
- RBMS3 (RNA binding motif single stranded interacting protein 3)
- TCF12 (transcription factor 12)
- YWHAZ (tyrosine 3-monooxygenase/tryptophan 5-monooxygenase activation protein zeta)
- COL8A1 (collagen type VIII alpha 1 chain)
- GREM1 (gremlin 1, DAN family BMP antagonist)
- SLC38A1 (solute carrier family 38 member 1)
- KHDRBS1 (KH RNA binding domain containing, signal transduction associated 1)
- FOXP1 (forkhead box P1)
- ARL6IP1 (ARL6 interacting reticulophagy regulator 1)
- PALM2AKAP2 (PALM2 and AKAP2 fusion)
- TAOK3 (TAO kinase 3)
- LPP (LIM domain containing preferred translocation partner in lipoma)
- RUNX2 (RUNX family transcription factor 2)
- BNC2 (basonuclin zinc finger protein 2)
- PCBP2 (poly(rC) binding protein 2)
- ZBTB20 (zinc finger and BTB domain containing 20)
- TNS3 (tensin 3)
- STXBP5 (syntaxin binding protein 5)
- UBC (ubiquitin C)
- TGFB2 (transforming growth factor beta 2)
- VCAN (versican)
- IGF2BP3 (insulin like growth factor 2 mRNA binding protein 3)
- EHBP1 (EH domain binding protein 1)
- PRR16 (proline rich 16)
